# lidocaine

Organism: Homo sapiens
Source: DSigDB
Evidence: expression signature from Connectivity Map microarrays

Down in PC3 cells (39):
ERLIN1 FBXO28 PGRMC1 RRM1 TAF9B HSPA4 TMEM230 COPA EXOC5 PEG10 MET F2RL1 YWHAZ PRNP NMD3 VAMP3 APP RAB5A RFC3 FHL1 SDHC COMMD10 SLC39A8 ATP6V1A IL13RA1
SEC23A CD46 PRP4K SGPP1 GULP1 PSAT1 RAD23B SYPL1 BHLHE40 YIPF5 TPD52 API5 CCNE2 CALU

Up in PC3 cells (5):
GUSBP3, GUSBP9, SPATS2L, LOC100653061, GNL3L
